Gene set: CPC014 HA1E 6H-hy-10966-10.0
Species: Homo sapiens
Database: Enrichr library LINCS L1000 Chem Pert
Set type: genes differentially expressed after treatment with a drug or compound
Resource: https://clue.io/

Up-regulated or higher (62):
ABI2, AK2, AP3S2, APBB1, APOE, ARID1A, ASAP2, ATXN1, ATXN2L, B4GALT1, BEX4, C11orf71, C5, CACNG4, CACNG5, CBLL1, CCR3, CCR9, CDK13, CGA, CHRD, CIZ1, CLTA, COL16A1, COL19A1,
COPZ2, CSNK1A1, DAP, DIMT1, ECD, EDEM2, EP400, EPB41L1, EPS8L1, GJB3, GRID2, GULP1, HEMK1, IGHM, JAG2, JPT2, LSM14A, MARS1, NOS2, NOTCH1, NPHP4, NPY, PNP, PRCP, PRKCQ,
PTMA, RELB, SMC1A, SPP1, STUM, TMEM97, TRIM13, UBQLN2, ZNF821, ZNF83, ZNF862, ZSWIM8

Down-regulated or lower (37):
CDKN2D, EML3, MTCL1, IL13RA1, FPGS, TAPBPL, CEP97, HLA-DRA, EIF3M, SNX11, CCL5, DR1, AKT1, FOXG1, HDAC6, COL4A6, ARHGAP15, ATP5MJ, ASPH, CPSF7, LMO4, CA4, KATNB1, LINC01565, CACNB1,
CACNA1I, ABHD2, IL17RB, UBE3C, RB1, NIPSNAP1, PDE4DIP, HNRNPL, ACSBG1, DCUN1D4, EIF3G, AGER
